Gene list: SFMBT2
Species: Homo sapiens
Database: Harmonizome dataset CM4AI KOLF21J CRISPRi Gene Perturbation Atlas
Description: Scm-like with four mbt domains 2.  (NCBI Entrez Gene Database, 57713)
Set type: gene perturbation
Association: gene-gene perturbation associations by differential expression of gene A following perturbation of gene B
Measurement: gene expression by RNA-seq

Increased expression (212):
CCDC17 CHRNG IYD SLC26A1 IGFL2 OR8A1 OR52A5 PLIN4 PRICKLE4 DUSP10 LRRD1 NKAPL AGTR1 PCDHB10 PRB2 OR2A1 SLC22A16 SRL CFHR4 TMEM212 TMPRSS11D LAPTM5 CCL5 GJB1 MTTP
CYP4F12 GUCY2D DEFB124 USP50 LCN12 RGPD4 NEUROG2 BRICD5 HBB THRSP GCKR NRROS SYCP3 CD300A TYRP1 XCL1 ASB10 ADH1A NEU4 TNIP3 BIRC3 HBM LOC107986837 AVPR1B TBC1D3L
PAPOLB SPATA22 GPR37L1 GCSAM ARMCX5-GPRASP2 SPATC1 TBX10 MCHR2 ZAR1 HAO2 LRTM3 TMEM272 CLEC20A ODAPH DNAAF8 ACOD1 SQOR DEFB108B TMOD4 ZNF705D GATA6 PRDM7 SLC45A2 ADGRG1 NHLRC1
ZNF630 LOC124901449 CYP3A7 MSX1 IL31RA CHRD MIA GHRHR PRR18 TIMM23B MOV10L1 WNT9B FRK FGFBP2 UTS2 CELA2A SPDYC RASAL3 VIT PIK3C2G FNDC1 CCL27 RBMXL3 NLRC3 LYG2
BTNL2 CRYBB3 DUOX1 SCML4 NACA2 PCDHGB1 CMPK2 PSORS1C1 ABCA10 CARD9 AK9 KIF4B PRSS54 PDCD1 SPATA32 SLC52A1 SERINC4 AKNAD1 EPHA5 ANKRD55 SCNN1D SYNGR4 QRFP TSPAN19 ERVV-1
KLHDC1 PLA2G5 PRR35 UTS2B NPHS2 TREH CLEC4G HUS1B CYS1 KCNN4 TEKT5 TEX19 KLK4 ZNF831 PXT1 NWD2 GRP IL17D LOXL4 GLB1L ICAM2 DCST2 LDHC ABRA FXYD3
SNAI2 KRTAP5-2 NR4A3 FAM181B SPAG6 PRR22 ANXA8 TMPRSS12 AIRE LVRN CPLX3 IL2RA ZBED6 SFN POU5F2 BCAS1 ADAMTS6 FOXL2 CCNY EIF2S1 ZNF507 DHFR2 KIF13A FSHR GPR162
PRAM1 ZGRF1 POLR1H UVSSA ZNF236 CYP27A1 IFT70B NKX3-1 MAPK8IP2 GLIS3 TNFSF4 MSR1 ITIH6 TMEM17 PCF11 SMIM47 PHKA2 ATP8A1 PCBP3 DDX10 SLC52A2 EIF5AL1 SLC38A7 CDR2 SCARB1
ENPP4 AKR7A2 GPSM2 RNF185 BRMS1L NUF2 C6orf120 ATF7IP2 IFT80 SLC29A2 ARFGAP3 CDH13

Decreased expression (105):
- FMO3 (flavin containing dimethylaniline monoxygenase 3)
- SNPH (syntaphilin)
- CRYGN (crystallin gamma N)
- MMP26 (matrix metallopeptidase 26)
- CYP27B1 (cytochrome P450 family 27 subfamily B member 1)
- MYL3 (myosin light chain 3)
- BTBD18 (BTB domain containing 18)
- TMEM184A (transmembrane protein 184A)
- NME8 (NME/NM23 family member 8)
- KCNJ11 (potassium inwardly rectifying channel subfamily J member 11)
- ACTR3C (actin related protein 3C)
- NOL3 (nucleolar protein 3)
- TNK2 (tyrosine kinase non receptor 2)
- RAB37 (RAB37, member RAS oncogene family)
- ARHGEF38 (Rho guanine nucleotide exchange factor 38)
- CCDC92 (coiled-coil domain containing 92)
- FAM78A (family with sequence similarity 78 member A)
- LCA5 (lebercilin LCA5)
- TNFSF13B (TNF superfamily member 13b)
- TAS2R31 (taste 2 receptor member 31)
- SLC6A7 (solute carrier family 6 member 7)
- PPARG (peroxisome proliferator activated receptor gamma)
- CX3CL1 (C-X3-C motif chemokine ligand 1)
- AOC3 (amine oxidase copper containing 3)
- TEX29 (testis expressed 29)
- AMIGO1 (adhesion molecule with Ig like domain 1)
- ZC3H10 (zinc finger CCCH-type containing 10)
- DDX5 (DEAD-box helicase 5)
- APOB (apolipoprotein B)
- SPPL3 (signal peptide peptidase like 3)
- ZMYND15 (zinc finger MYND-type containing 15)
- NOTCH4 (notch receptor 4)
- IL3RA (interleukin 3 receptor subunit alpha)
- NAB2 (NGFI-A binding protein 2)
- POFUT4 (protein O-fucosyltransferase 4)
- NFYC (nuclear transcription factor Y subunit gamma)
- NPC1 (NPC intracellular cholesterol transporter 1)
- JMJD7 (jumonji domain containing 7)
- CORO1A (coronin 1A)
- WDR83OS (WD repeat domain 83 opposite strand)
- LYG1 (lysozyme g1)
- GABBR2 (gamma-aminobutyric acid type B receptor subunit 2)
- CALCRL (calcitonin receptor like receptor)
- PRIMA1 (proline rich membrane anchor 1)
- SNX16 (sorting nexin 16)
- SENP2 (SUMO specific peptidase 2)
- ZBED8 (zinc finger BED-type containing 8)
- MAPK8IP3 (mitogen-activated protein kinase 8 interacting protein 3)
- MCM3 (minichromosome maintenance complex component 3)
- KDM6B (lysine demethylase 6B)
- IST1 (IST1 factor associated with ESCRT-III)
- KCNIP2 (potassium voltage-gated channel interacting protein 2)
- MSH4 (mutS homolog 4)
- H4C4 (H4 clustered histone 4)
- DNAJC28 (DnaJ heat shock protein family (Hsp40) member C28)
- TMEM106C (transmembrane protein 106C)
- CD63 (CD63 molecule)
- NOP56 (NOP56 ribonucleoprotein)
- ZNF598 (zinc finger protein 598, E3 ubiquitin ligase)
- IL1RAPL2 (interleukin 1 receptor accessory protein like 2)
- TEK (TEK receptor tyrosine kinase)
- KDM1A (lysine demethylase 1A)
- ING3 (inhibitor of growth family member 3)
- ABCB4 (ATP binding cassette subfamily B member 4)
- SLC1A2 (solute carrier family 1 member 2)
- TRIM4 (tripartite motif containing 4)
- PCGF1 (polycomb group ring finger 1)
- SHBG (sex hormone binding globulin)
- DNM2 (dynamin 2)
- HPD (4-hydroxyphenylpyruvate dioxygenase)
- YPEL5 (yippee like 5)
- YWHAQ (tyrosine 3-monooxygenase/tryptophan 5-monooxygenase activation protein theta)
- MAP3K6 (mitogen-activated protein kinase kinase kinase 6)
- ACSL6 (acyl-CoA synthetase long chain family member 6)
- ACE (angiotensin I converting enzyme)
- RBP2 (retinol binding protein 2)
- AHSP (alpha hemoglobin stabilizing protein)
- LSM14B (LSM family member 14B)
- TNFAIP8L2-SCNM1 (TNFAIP8L2-SCNM1 readthrough)
- C9orf78 (chromosome 9 open reading frame 78)
- ATXN7L1 (ataxin 7 like 1)
- PSMA7 (proteasome 20S subunit alpha 7)
- ATP6AP2 (ATPase H+ transporting accessory protein 2)
- HAT1 (histone acetyltransferase 1)
- PLOD1 (procollagen-lysine,2-oxoglutarate 5-dioxygenase 1)
- BCAS2 (BCAS2 pre-mRNA processing factor)
- MCOLN1 (mucolipin TRP cation channel 1)
- HSF2BP (heat shock transcription factor 2 binding protein)
- KIAA1671 (KIAA1671)
- CLPTM1 (CLPTM1 regulator of GABA type A receptor forward trafficking)
- IGHMBP2 (immunoglobulin mu DNA binding protein 2)
- FBXO27 (F-box protein 27)
- GKAP1 (G kinase anchoring protein 1)
- PLOD2 (procollagen-lysine,2-oxoglutarate 5-dioxygenase 2)
- RARB (retinoic acid receptor beta)
- ATP11B (ATPase phospholipid transporting 11B (putative))
- CDC40 (cell division cycle 40)
- ICAM3 (intercellular adhesion molecule 3)
- PEX11A (peroxisomal biogenesis factor 11 alpha)
- FBXO24 (F-box protein 24)
- FKBP15 (FKBP prolyl isomerase family member 15)
- SPAG9 (sperm associated antigen 9)
- HNRNPLL (heterogeneous nuclear ribonucleoprotein L like)
- ACAD8 (acyl-CoA dehydrogenase family member 8)
- UROD (uroporphyrinogen decarboxylase)
